Organism: Homo sapiens
Source: Harmonizome dataset Carcinogenome Chemical Perturbation Carcinogenicity Signatures
Set type: small molecule perturbation
Association: gene-small molecule perturbation associations by differential expression of gene following small molecule perturbation
Measurement: gene expression by L1000 assay

Increased expression (32):
DCUN1D4, UBQLN2, PPARG, RPP38, INPP4B, HERC6, MAPKAPK5, CIAO3, MOK, EGF, SATB1, CDCA4, LPAR2, CYCS, CCNF, CEBPD, CHEK2, NMU, ZNF589, KIF20A, DENND4B, PIGB, PLSCR3, DTWD1, KIF5C,
TGFBR2, AXIN1, MTHFSD, DCAF16, BAZ1A, METRN, SCYL3

Decreased expression (28):
PCNA, NT5DC2, SLC35F2, HSD17B11, TLCD3A, DNM1L, NRIP1, LDHD, ALDH1A1, MAP7, HERPUD1, FABP5, ST6GALNAC2, CLIC4, ICAM3, YME1L1, TWF2, CD320, SUPV3L1, DDIT4, ALDH7A1, SNX11, RBM34, DNAJC12, MFGE8,
NECTIN2, HDAC1, CLTC

Gene list: CRCGN008_HEPG2_24H:A17
cimetidine 2.47 um perturbation at 24 h in HEPG2 (Carcinogenome)
